Gene list: AD-11-VE17_0.1uM
Species: Homo sapiens
Database: Harmonizome dataset NIBR DRUG-seq U2OS MoA Box Gene Expression Profiles
Description: Dose=0.1uM, (Z)-2-amino-4-methyl-5-phosphonopent-3-enoic acid, Kainate receptor antagonist targeting GRIK1, GRIK2, GRIK3, GRIK4, GRIK5 (Novartis, 22290157)
Link: https://pubchem.ncbi.nlm.nih.gov/compound/22290157
Set type: drug perturbation
Association: gene-drug perturbation associations by differential expression of gene following drug perturbation
Measurement: gene expression by RNA-seq

Increased expression (13):
- FBXW5 (F-box and WD repeat domain containing 5)
- RPL37A (ribosomal protein L37a)
- LPAR6 (lysophosphatidic acid receptor 6)
- EIF4E2 (eukaryotic translation initiation factor 4E family member 2)
- ANLN (anillin, actin binding protein)
- PPDPF (pancreatic progenitor cell differentiation and proliferation factor)
- KRTDAP (keratinocyte differentiation associated protein)
- TNNI3 (troponin I3, cardiac type)
- TAGLN (transgelin)
- RPS7 (ribosomal protein S7)
- BUD31 (BUD31 spliceosome associated protein)
- ARF6 (ARF GTPase 6)
- PSMB3 (proteasome 20S subunit beta 3)

Decreased expression (9):
NFE2L1, PMPCB, SRRM5, YBX1, NME1-NME2, RUFY1, FXN, CCDC167, DHRS2
